Organism: Homo sapiens
Source: Enrichr library RNAseq Automatic GEO Signatures Human
Set type: genes differentially expressed between conditions of a GEO RNA-seq study

Up-regulated or higher (250):
MTND5P2, RP11-631M6.3, RCAN1, SIPA1L2, NGDN, SLC2A3, ZNF331, RP11-631M6.2, GORAB, LRRC40, AKNAD1, ATP6V1C2, USP53, HTATSF1, GZF1, APOBEC4, NCK1, PSMC6, MXD1, FAM76B, NFKBIZ, ATF3, MNS1, MYNN, ZNF548,
FBXO33, ZBTB35, SHOC2, ZNF92, POGLUT2P1, SMC5, DCUN1D3, RP11-378J18.6, PPIG, MAP3K8, IDI1, HSD17B7P2, RAD51AP1, FBXW7, PTGS2, RP11-423E7.1, ANGPT1, SASS6, EIF4EP1, SESN2, AC005255.3, RPS6KB1, KANSL2, GRM8, ACBD5,
CCDC150, VEZT, MIS12, RP11-298I3.5, CREM, LRIG3, FBXO34, JMJD1C, BHLHE40, HSPA8P16, COL5A2, CCT5P1, PPM1D, LHFPL2, XBP1, RP11-437B10.1, KIF24, ZCCHC8, CLK1, RP11-638I2.10, RP11-462D18.2, DHX29, NR4A3, GRPEL2, RP4-539M6.19,
WASH4P, RP11-726G1.1, CHAC1, ISL2, NR1D2, NONOP2, SREK1, PDXDC2P, SLX1B, GCNA, TET2, PRRX1, PSMC1P5, RPL9P25, DDIT3, CHAC2, PIGA, RSRC2, ZNF304, NFKBID, RP11-673C5.1, RP11-507K12.1, KGD4, HERPUD1, CTD-2192J16.24,
RAP2A, RGS2, KLF3, RP11-468E2.1, ZNF14, GPBP1, UPF3B, ZNF93, SPATA31G1, OTUD1, PXK, GTF2B, SLC38A2, RP11-61N20.3, PPWD1, MIER1, TAFA2, OXCT1, SPTY2D1, WBP4, XRCC4, PDE4D, RGS3, STARD4, TMF1,
CHD1, KIAA0513, DNAJC19P5, LRRTM2, DYRK3, RLF, NFIL3, NSFP1, PPIL4, AFTPH, CCDC59, RP11-504P24.3, CTD-2021K4.1, TUT7, EEF1A1P6, SIRT1, LEO1, RP11-234B24.6, TGIF1, UBR1, RADX, SLC25A25, TNFAIP6, HMGCS1, HAS2,
SIK3, E2F7, ZNF267, RBM46, HMGB1P21, EIF2AK3, GPR22, ZNF441, ZNF165, KLF4, CTD-2207O23.3, TENT5A, CCDC181, TP53BP1, CTH, RP11-599J14.2, RP11-114F3.5, PUS10, MDM2, CWF19L2, OVOS2P, AP1AR, TRAPPC2B, IL24, SMCHD1,
RP13-1032I1.10, CWC25, GEM, USP47, TIAM2, TSPYL2, CTD-2369P2.12, SETX, ABHD5, BDP1, SLTM, RP11-950K24.2, MLF1, SCML1, CEP152, AP000275.65, AHR, BMP2, SOCS6, WNT16, ELL3, PELI1, HECTD2, LCA5, PIM2,
BMS1P17, IFRD1, SERTAD3, TBK1, INMT, MICA, TOPORS, RPS10P14, DNAJB9, SARNP, TUBE1, GPCPD1, STXBP3, ARMCX6, DNAJB11, RP11-1021N1.1, TIPARP, NECAP1, PPP1R14BP3, ACBD3, POC5, GOLGA4, CXCL3, UPF3AP3, RIOK2,
LYSMD3, TCEAL9, BPGM, ARG2, AL135791.1, ZFP37, SSUH2, LIN54, NR4A2, ZUP1, RP9, PGM2L1, COBLL1, RP11-745O10.4, FKBPL, FAM133B, RP11-611O2.3, KLHL15, MASTL, TAS2R63P, TRIM36, HSD17B7, RGS16, NR4A1, BZW1P2

Down-regulated or lower (250):
TRIM17 TSPO SERINC2 SELENON B3GAT3 LOC440461 FNDC10 ADAM23 FADS2 RAB40B NME3 ATP13A1 ADAMTS7 GPR153 SEPTIN5 IGSF8 FAM234A SRRM3 CTRB2 PRR12 LRFN1 FOXD4L4 FBXO41 FOXK1 BOC
GPR157 EMILIN1 SLC45A1 PTPRU FGFR3 ZNF219 RP4-669L17.8 SLC34A3 MTA1 CEP295NL ZNF341 FOXE3 PRRT3 ZBTB42 POTEM ADGRA2 MTND5P11 MMP25 ICAM1 CLDN5 TNRC18 APC2 ANO7 AL589743.1 MIF
MPZ CALHM2 RARRES2P2 CTXN1 HSPA12B PKP1 GP1BB SLC26A1 SEMA6B NICOL1 PLBD2 AL513122.2 OPN3 ABCA2 AC018755.16 EFNB1 AC009014.3 LMF1 MACROD1 HOXA3 DPM3 NPW ENO1P4 SLC75A1 CLCN7
GDF1 TNS1 KCNC3 RP11-1212A22.1 LOXL4 DNAJA1P4 CHRNG RNF44 MARVELD1 PDGFRB CYP26C1 H1-8 ANKRD30BL MTATP6P1 PLPPR2 CT62 GGN PDGFA MEIS3 ADGRL1 LST1 NTF4 CHGA TACR1 FIGNL2
SPEG AC255361.1 SLC67A1 IL17B GPSM1 CILP2 LPCAT4 PSG4 BCAM DAQB-143M3.10 CELSR2 HLA-V LRP1 TBX1 ELOA3P ARSA COMTD1 CGB7 IGHVII-30-43 CDHR2 HSPG2 RP11-262H14.5 YPEL4 TSPAN11 GATA2
F12 ZNF775 SLC33A2 BP-2171C21.5 HOXB5 SCAND1 SYNPO CDSN RASA4 AL049829.1 CCDC106 METRN RNF208 STMN3 ZDHHC8 GRN TRNP1 HOXD9 GDPD5 MTRNR2L8 AGRN HAPLN3 HCN2 OGFOD3 SSBP4
INTS1 FRMD8 TMEM121 SREBF2 BAHCC1 ULK1 GJD3 HELZ2 ATP2A3 TCEA2 ASPNAT CLIP3 TCF7L1 LPCAT1 TMEM8B OTX1 ABHD17A TMEM59L PPM1J SPDYE10 SFRP1 IGFBP4 PWWP2B CLEC11A PRSS33
LY6E CSPG4 CLDN3 NCOR2 NLGN2 SEMA4B SCARB1 DPYSL4 AMN PHLDA3 MEGF8 SHF NTN3 COL18A1 CORO7 SLC12A7 TMT1B VAX2 ESPN NPTXR NPAS1 RP13-726E6.2 CRTC1 FGF1 HIC1
RAMP1 MTSS2 WDR81 POU2F2 ABTB1 DYSF TMEM132A BTBD2 THY1 RP11-140C5.3 NRROS RP11-757F18.3 GGT7 TPP1 IDUA CD81 MYH14 MT-ND6 VWA1 SIGIRR SYNGR1 C1QL4 KLHDC8A RP5-862P8.3 CASKIN1
AC005943.2 CTD-2550O8.5 PRR7 FBXL22 FKBP8 EBF4 MAGEE1 SBK1 LTBP3 FBLN7 DIRAS1 LIMD2 NKX2-2 TAPBP ASIC1 ABHD8 RBPMS2 IRF2BPL ZC3HAV1L PTPRS TSPAN14 HAGHL MT-ATP8 ITGA7 KREMEN2

Gene set: Ribosome Thapsigargin Tunicamycin-Treated Ln308 GSE129757 2
Study: GSE129757
